Organism: Mus musculus
Source: BioGRID ORCS
Library: CRISPRn Nuclear Factor Targeted Library based on Brie sgRNAs (CRISPRn, knockout, Cas9)
Format: Pool, phenotype screen
Genes scored: 493
Analysis: MaGeCK
Hit criterion: Score.2 (FDR) < 0.5 OR Score.4 (FDR) < 0.5
Study: Cortez JT (2020), PMID 32499641

Hits (41):
- Sp1 (trans-acting transcription factor 1): MAGeCK neg score 1.37e-07
- Rnf20 (ring finger protein 20): MAGeCK neg score 5.26e-05
- Rfx7 (regulatory factor X, 7): MAGeCK neg score 0.000114
- Srf (serum response factor): MAGeCK neg score 0.00018
- Elp2 (elongator acetyltransferase complex subunit 2): MAGeCK neg score 0.000272
- Nsd1 (nuclear receptor-binding SET-domain protein 1): MAGeCK neg score 0.000647
- Smarcb1 (SWI/SNF related BAF chromatin remodeling complex subunit B1): MAGeCK neg score 0.000782
- Klf2 (Kruppel-like transcription factor 2 (lung)): MAGeCK neg score 0.000942
- Ctcf (CCCTC-binding factor): MAGeCK neg score 0.000964
- Satb1 (special AT-rich sequence binding protein 1): MAGeCK neg score 0.001
- Sp3 (trans-acting transcription factor 3): MAGeCK neg score 0.00111
- Brd7 (bromodomain containing 7): MAGeCK neg score 0.00199
- Ifi213 (interferon activated gene 213): MAGeCK neg score 0.00229
- Etv6 (ets variant 6): MAGeCK neg score 0.0032
- Cited2 (Cbp/p300-interacting transactivator, with Glu/Asp-rich carboxy-terminal domain, 2): MAGeCK neg score 0.00384
- Foxo3 (forkhead box O3): MAGeCK neg score 0.00399
- Stat5b (signal transducer and activator of transcription 5B): MAGeCK neg score 0.558
- Med30 (mediator complex subunit 30): MAGeCK neg score 0.632
- Med14 (mediator complex subunit 14): MAGeCK neg score 0.731
- Runx1 (runt related transcription factor 1): MAGeCK neg score 0.817
- Plagl2 (pleiomorphic adenoma gene-like 2): MAGeCK neg score 0.888
- Tada3 (transcriptional adaptor 3): MAGeCK neg score 0.94
- Taf5l (TATA-box binding protein associated factor 5 like): MAGeCK neg score 0.955
- Ss18 (SS18, subunit of BAF chromatin remodeling complex): MAGeCK neg score 0.96
- Dmap1 (DNA methyltransferase 1-associated protein 1): MAGeCK neg score 0.989
- Med12 (mediator complex subunit 12): MAGeCK neg score 0.99
- Mta2 (metastasis-associated gene family, member 2): MAGeCK neg score 0.993
- Atxn7l3 (ataxin 7-like 3): MAGeCK neg score 0.993
- Med11 (mediator complex subunit 11): MAGeCK neg score 0.995
- Med13 (mediator complex subunit 13): MAGeCK neg score 0.995
- Zmynd8 (zinc finger, MYND-type containing 8): MAGeCK neg score 0.997
- Foxp1 (forkhead box P1): MAGeCK neg score 0.997
- Zkscan3 (zinc finger with KRAB and SCAN domains 3): MAGeCK neg score 0.998
- Rad21 (RAD21 cohesin complex component): MAGeCK neg score 0.998
- Ddit3 (DNA-damage inducible transcript 3): MAGeCK neg score 0.999
- Cbfb (core binding factor beta): MAGeCK neg score 0.999
- Zfp281 (zinc finger protein 281): MAGeCK neg score 1
- Hnrnpk (heterogeneous nuclear ribonucleoprotein K): MAGeCK neg score 1
- Myc (Myc proto-oncogene, bHLH transcription factor): MAGeCK neg score 1
- Usp22 (ubiquitin specific peptidase 22): MAGeCK neg score 1
- Foxp3 (forkhead box P3): MAGeCK neg score 1

Screen: Regulators of Foxp3 stability in primary Treg
Authors screened mouse primary Treg cells using a targeted library of ~490 nuclear factors based on guides from the Brie library. They sorted cells using a Foxp3 fluorescent reporter for cells with low Foxp3 expression.|Genes whose KO resulted in enrichment in a low Foxp3 population (significant pos MAGECK score) suggest the gene normally functions as a positive regulator of Foxp3 levels|Genes whose KO resulted in depletion in a low Foxp3 population (significant neg MAGECK score) suggest the gene normally functions as a negative regulator of Foxp3 levels
Cells: primary Treg (Regulatory T cell)
Setup: Timecourse, 8 Days
Phenotype: protein/peptide accumulation
